Set: Dexamethasone_MIA PaCa-2
Species: Homo sapiens
Database: Harmonizome dataset Tahoe Therapeutics Tahoe 100M Perturbation Atlas
Description: Dexamethasone perturbation in MIA PaCa-2 cell line (Tahoe Therapeutics)
Set type: drug perturbation
Association: gene-drug perturbation associations by differential expression of gene following drug perturbation
Measurement: gene expression by RNA-seq

Increased expression (100):
- PABPC1 (poly(A) binding protein cytoplasmic 1)
- EEF2 (eukaryotic translation elongation factor 2)
- HSP90AB1 (heat shock protein 90 alpha family class B member 1)
- MT1X (metallothionein 1X)
- FKBP5 (FKBP prolyl isomerase 5)
- ESYT2 (extended synaptotagmin 2)
- ZFP36L1 (ZFP36 like 1 zinc finger CCCH-type)
- GBE1 (1,4-alpha-glucan branching enzyme 1)
- ERRFI1 (ERBB receptor feedback inhibitor 1)
- SRGN (serglycin)
- HSPD1 (heat shock protein family D (Hsp60) member 1)
- ALDH1A3 (aldehyde dehydrogenase 1 family member A3)
- DNAJC5 (DnaJ heat shock protein family (Hsp40) member C5)
- UACA (uveal autoantigen with coiled-coil domains and ankyrin repeats)
- ANKRD12 (ankyrin repeat domain 12)
- MKI67 (marker of proliferation Ki-67)
- MT1E (metallothionein 1E)
- SET (SET nuclear proto-oncogene)
- ATP2B4 (ATPase plasma membrane Ca2+ transporting 4)
- CAPRIN2 (caprin family member 2)
- EIF4A2 (eukaryotic translation initiation factor 4A2)
- YEATS2 (YEATS domain containing 2)
- PIAS2 (protein inhibitor of activated STAT 2)
- PRKDC (protein kinase, DNA-activated, catalytic subunit)
- ARHGEF12 (Rho guanine nucleotide exchange factor 12)
- PRKRIP1 (PRKR interacting protein 1)
- ANXA1 (annexin A1)
- ZMYND8 (zinc finger MYND-type containing 8)
- ASAP1 (ArfGAP with SH3 domain, ankyrin repeat and PH domain 1)
- DDX56 (DEAD-box helicase 56)
- DGKH (diacylglycerol kinase eta)
- N4BP2L2 (NEDD4 binding protein 2 like 2)
- IPO7 (importin 7)
- SLC38A2 (solute carrier family 38 member 2)
- RPS6 (ribosomal protein S6)
- PHLDA1 (pleckstrin homology like domain family A member 1)
- MTCL1 (microtubule crosslinking factor 1)
- SLK (STE20 like kinase)
- PKN2 (protein kinase N2)
- USP9X (ubiquitin specific peptidase 9 X-linked)
- GPRC5A (G protein-coupled receptor class C group 5 member A)
- IL6ST (interleukin 6 cytokine family signal transducer)
- RPS23 (ribosomal protein S23)
- GIGYF2 (GRB10 interacting GYF protein 2)
- KLF9 (KLF transcription factor 9)
- IMMP2L (inner mitochondrial membrane peptidase subunit 2)
- ANKRD36 (ankyrin repeat domain 36)
- ZBTB20 (zinc finger and BTB domain containing 20)
- HMGA1 (high mobility group AT-hook 1)
- TNFRSF10D (TNF receptor superfamily member 10d)
- KLHL24 (kelch like family member 24)
- HJURP (Holliday junction recognition protein)
- GART (phosphoribosylglycinamide formyltransferase, phosphoribosylglycinamide synthetase, phosphoribosylaminoimidazole synthetase)
- KIAA1958 (KIAA1958)
- SMAP1 (small ArfGAP 1)
- SBF2 (SET binding factor 2)
- ANP32B (acidic nuclear phosphoprotein 32 family member B)
- APOLD1 (apolipoprotein L domain containing 1)
- WRN (WRN RecQ like helicase)
- DOCK5 (dedicator of cytokinesis 5)
- DDX24 (DEAD-box helicase 24)
- MCL1 (MCL1 apoptosis regulator, BCL2 family member)
- USP34 (ubiquitin specific peptidase 34)
- PLIN2 (perilipin 2)
- CNBP (CCHC-type zinc finger nucleic acid binding protein)
- TCP1 (t-complex 1)
- SEC61A1 (SEC61 translocon subunit alpha 1)
- ANGPTL4 (angiopoietin like 4)
- GCLC (glutamate-cysteine ligase catalytic subunit)
- STXBP1 (syntaxin binding protein 1)
- MAP4K4 (mitogen-activated protein kinase kinase kinase kinase 4)
- KARS1 (lysyl-tRNA synthetase 1)
- SHC1 (SHC adaptor protein 1)
- PUS7 (pseudouridine synthase 7)
- ARF6 (ARF GTPase 6)
- DARS1 (aspartyl-tRNA synthetase 1)
- PACS1 (phosphofurin acidic cluster sorting protein 1)
- EREG (epiregulin)
- ALG13 (ALG13 UDP-N-acetylglucosaminyltransferase subunit)
- NRDC (nardilysin convertase)
- RASA2 (RAS p21 protein activator 2)
- ABCE1 (ATP binding cassette subfamily E member 1)
- STX2 (syntaxin 2)
- RPS5 (ribosomal protein S5)
- MYC (MYC proto-oncogene, bHLH transcription factor)
- HDGF (heparin binding growth factor)
- PALS2 (protein associated with LIN7 2, MAGUK p55 family member)
- FBXO17 (F-box protein 17)
- PANK3 (pantothenate kinase 3)
- ASPM (assembly factor for spindle microtubules)
- FAM120A (family with sequence similarity 120 member A)
- SERP1 (stress associated endoplasmic reticulum protein 1)
- ARFGEF3 (ARFGEF family member 3)
- SNX3 (sorting nexin 3)
- PIBF1 (progesterone immunomodulatory binding factor 1)
- AKAP12 (A-kinase anchoring protein 12)
- CPSF2 (cleavage and polyadenylation specific factor 2)
- DDX50 (DExD-box helicase 50)
- PHF3 (PHD finger protein 3)
- POM121 (POM121 transmembrane nucleoporin)

Decreased expression (100):
GAPDH, TP63, SEMA3A, CD44, DST, VIM, NFAT5, PSD3, TMSB10, HSPA5, SMURF2, RASSF8, HSP90B1, STAT1, WARS1, TMSB4X, RIGI, PTMA, DLG1, SCD, SP100, FMNL2, LOC112694756, PARP14, ERO1A,
RUNX1, SLC4A7, LDHA, DPYD, IL1RAPL1, BCAR3, PDE10A, RAB27B, APP, EFNA5, DDX60L, PGK1, RAB7A, WWTR1, HLA-B, SMURF1, ADGRG6, VCL, ZC3HAV1, FBXO11, CMIP, IFIH1, EIF2AK2, ARID4B, CANX,
WSB1, TSC22D1, AFF4, ARHGAP5, HNRNPA2B1, OGA, HIVEP3, PTPN12, SERPINB9, PLSCR1, ITGB1, CADM2, RGS4, ANKRD11, PTK2, RNF213, EZR, TRIO, CFAP299, YWHAQ, LOXL2, CALR, EPHA4, SMAD3, ZDHHC14,
JMJD1C, SMYD3, MARCHF6, COL5A2, FUS, SRGAP1, H1-0, TPI1, SPATS2L, IFIT3, NFE2L2, RBM39, TAF15, SEMA3C, ZNFX1, RABGEF1, LPP, AP3B1, P4HB, SQSTM1, DENND5A, TMEM41B, BMERB1, MT2A, RPLP1
